STK17A
Homo sapiens, CM4AI KOLF21J CRISPRi Gene Perturbation Atlas, Harmonizome

Up-regulated genes (256):
ABCF2, ABCG5, ACR, ACRBP, ADRA1B, AKR1C2, ANKRD36C, ANKRD39, AOC1, AOC2, APOBEC3H, ARHGAP15, ARHGDIB, ARMH2, ASAP2, ASCL3, ASXL3, ATOH1, ATOX1, AVPR1B, AZIN2, B4GALNT1, BAAT, BDKRB2, BHMT2,
BSND, BTC, C1orf141, C3orf80, C4orf50, C7, CABCOCO1, CASS4, CATSPERZ, CCDC121, CCDC50, CD27, CD40LG, CDC20B, CEP97, CFAP119, CHRNA6, CIB2, CLCA4, CLCF1, CLDN22, CLEC14A, CLEC18C, CNR2, COL8A1,
COXFA4L3, CPA2, CRHR1, CRYAA, CSAG3, CSTL1, CTAGE9, DCLRE1A, DDX60L, DHRS9, DMWD, DNAJB13, DNAJC21, DSG1, EBI3, EFHB, ELFN2, ERICH3, F2, FAM107A, FIBIN, FNDC11, FOSB, GABRB2, GBP4,
GC, GDNF, GDPD3, GHDC, GNAL, GNB1L, GNG12, GOLGA6B, GOLGA6L7, GPR132, GPR68, GRAP2, GREM1, GRINA, GRM6, H2AC1, H2AC25, HAO2, HLA-DPA1, HLA-G, HMGN1, HTR3E, IDO2, IGFBP4, IGHMBP2,
IL17C, ISM2, IZUMO1, KCNA3, KCNE2, KLF11, KLRK1, KRT17, LARGE1, LARS1, LDHD, LIF, LOC107986837, LOC122526780, LOC124906892, LRATD1, LRRC70, LRRIQ3, LTBP4, LY6G6C, LY6G6D, MB, MCEE, MCHR1, MIDEAS,
MIP, MKX, MPZL1, MRLN, MRPL58, MRPS6, MSX1, MTBP, MTFR1, MTNR1B, MUC1, MYF6, MYO18B, NALCN, NAT9, NEDD1, NEK4, NFIX, NGF, NKAP, NKX1-2, NOX1, NPFF, NWD2, NXF2,
ODAPH, OLFML3, OR14A2, OR2AJ1, OR2H2, OTOA, OTOF, P2RY6, PATE4, PBXIP1, PCDH8, PCDHGA5, PDZRN4, PGAM4, PHF24, PKHD1L1, PLA2G5, PLCXD3, PNLIPRP1, POLR3F, PON1, PRND, PRR20G, PSMA8, PSMB4,
PTPRA, PTX3, QSOX1, RAD9B, RBM27, RBM38, RGPD3, RGPD8, RIMS3, RND1, RRAGB, S100A14, SAMD5, SAP130, SAXO5, SCG3, SEC24C, SEL1L2, SERPINA12, SFN, SFTA2, SH2B1, SHOX, SLC22A16, SLC22A8,
SLC25A34, SLC32A1, SLC39A4, SLC44A4, SLC6A1, SLX1A, SOX30, SPINK14, SPMAP2L, SPRR2A, STAT5A, SUGT1, SYN2, TAFA3, TCTN3, TDRD6, TERB1, TEX53, TGM2, THSD1, THSD8, TIGD1, TIMM23, TKT, TLE7,
TM4SF19, TMEM132D, TMEM204, TMEM87A, TMPRSS13, TNFRSF10B, TNS4, TPBGL, TRAPPC4, TRIB2, TRIM50, TRIM55, TRIM7, TRMT61A, TRPC3, TRPV2, TSC22D3, TSPAN8, TTC39B, TTLL9, TUBA4B, TUBB8, TUBG1, TULP4, UHRF2,
VAMP8, VTN, WNT16, ZFP57, ZNF446, ZNF451
